Organism: Homo sapiens
Source: Harmonizome dataset DeepCoverMOA Drug Mechanisms of Action
Set type: drug perturbation
Association: gene-small molecule associations by differential expression of gene following small molecule perturbation
Measurement: protein expression by mass spectrometry

High expression (99):
- CDC37 (cell division cycle 37, HSP90 cochaperone)
- CDCA5 (cell division cycle associated 5)
- TP53 (tumor protein p53)
- ATF3 (activating transcription factor 3)
- CLK1 (CDC like kinase 1)
- TNFRSF10D (TNF receptor superfamily member 10d)
- ICAM5 (intercellular adhesion molecule 5)
- CDKN1A (cyclin dependent kinase inhibitor 1A)
- CDC25A (cell division cycle 25A)
- CCND3 (cyclin D3)
- WDR53 (WD repeat domain 53)
- PER1 (period circadian regulator 1)
- CLK3 (CDC like kinase 3)
- SESN2 (sestrin 2)
- NR4A2 (nuclear receptor subfamily 4 group A member 2)
- POLR1D (RNA polymerase I and III subunit D)
- TRIM35 (tripartite motif containing 35)
- TPX2 (TPX2 microtubule nucleation factor)
- ZSWIM9 (zinc finger SWIM-type containing 9)
- FBXL8 (F-box and leucine rich repeat protein 8)
- TACC3 (transforming acidic coiled-coil containing protein 3)
- FRS2 (fibroblast growth factor receptor substrate 2)
- RIPK4 (receptor interacting serine/threonine kinase 4)
- CCND1 (cyclin D1)
- NCOA4 (nuclear receptor coactivator 4)
- ZNF408 (zinc finger protein 408)
- TMUB1 (transmembrane and ubiquitin like domain containing 1)
- ANKRD10 (ankyrin repeat domain 10)
- CDK9 (cyclin dependent kinase 9)
- E2F7 (E2F transcription factor 7)
- MRM2 (mitochondrial rRNA methyltransferase 2)
- RBM4 (RNA binding motif protein 4)
- EGR1 (early growth response 1)
- MTG2 (mitochondrial ribosome associated GTPase 2)
- ZNF121 (zinc finger protein 121)
- ASB6 (ankyrin repeat and SOCS box containing 6)
- IRS2 (insulin receptor substrate 2)
- SLC30A1 (solute carrier family 30 member 1)
- SIRT7 (sirtuin 7)
- JUN (Jun proto-oncogene, AP-1 transcription factor subunit)
- ZBTB17 (zinc finger and BTB domain containing 17)
- CCNT1 (cyclin T1)
- CBLL1 (Cbl proto-oncogene like 1)
- ORC1 (origin recognition complex subunit 1)
- F5 (coagulation factor V)
- RND3 (Rho family GTPase 3)
- PPM1D (protein phosphatase, Mg2+/Mn2+ dependent 1D)
- ZNF451 (zinc finger protein 451)
- CCNE1 (cyclin E1)
- AEN (apoptosis enhancing nuclease)
- DTL (denticleless E3 ubiquitin protein ligase adapter)
- PRG4 (proteoglycan 4)
- SLBP (stem-loop histone mRNA binding protein)
- YRDC (yrdC N6-threonylcarbamoyltransferase domain containing)
- ZBTB24 (zinc finger and BTB domain containing 24)
- CHPF2 (chondroitin polymerizing factor 2)
- PHLDA3 (pleckstrin homology like domain family A member 3)
- MSANTD2 (Myb/SANT DNA binding domain containing 2)
- SLC3A2 (solute carrier family 3 member 2)
- TAGLN (transgelin)
- MAFF (MAF bZIP transcription factor F)
- GMNN (geminin DNA replication inhibitor)
- TMEM11 (transmembrane protein 11)
- RHOD (ras homolog family member D)
- FOXM1 (forkhead box M1)
- PUF60 (poly(U) binding splicing factor 60)
- ZRSR2 (zinc finger CCCH-type, RNA binding motif and serine/arginine rich 2)
- SIVA1 (SIVA1 apoptosis inducing factor)
- COASY (Coenzyme A synthase)
- TRIB1 (tribbles pseudokinase 1)
- TK1 (thymidine kinase 1)
- C4BPA (complement component 4 binding protein alpha)
- ARHGEF28 (Rho guanine nucleotide exchange factor 28)
- NDOR1 (NADPH dependent diflavin oxidoreductase 1)
- ZNF544 (zinc finger protein 544)
- MED26 (mediator complex subunit 26)
- RNASE4 (ribonuclease A family member 4)
- ZNF524 (zinc finger protein 524)
- LINS1 (lines homolog 1)
- SETD5 (SET domain containing 5)
- UPF3A (UPF3A regulator of nonsense mediated mRNA decay)
- C1QTNF3 (C1q and TNF related 3)
- COL14A1 (collagen type XIV alpha 1 chain)
- AAR2 (AAR2 splicing factor)
- WTAP (WT1 associated protein)
- SMTN (smoothelin)
- FTH1 (ferritin heavy chain 1)
- CHMP2A (charged multivesicular body protein 2A)
- KBTBD8 (kelch repeat and BTB domain containing 8)
- UNG (uracil DNA glycosylase)
- SNIP1 (Smad nuclear interacting protein 1)
- SPTY2D1 (SPT2 chromatin protein domain containing 1)
- ZNF267 (zinc finger protein 267)
- FBXL12 (F-box and leucine rich repeat protein 12)
- MAGEA2 (MAGE family member A2)
- DNTTIP2 (deoxynucleotidyltransferase terminal interacting protein 2)
- ZNF787 (zinc finger protein 787)
- ZNF304 (zinc finger protein 304)
- MAP4 (microtubule associated protein 4)

Low expression (99):
SPRTN, PSRC1, HOXA9, ZNF770, N4BP2L2, MT2A, TRAIP, CYP24A1, RTL8C, ZNF552, CBLC, ODC1, TRIM44, FNIP1, TRIM62, MLPH, KMT5A, RNF145, MARCHF6, CEBPB, RAD51AP1, PCDHGA10, ZBTB33, PJA2, RNF187,
ENOX1, BRCA2, C6orf62, RPAP2, NABP1, JOSD1, SNX10, ZNF664, SYTL3, SEMA4B, RGS3, RHOBTB3, RNF181, SAPCD2, AFF1, SKIL, TPGS1, SLC10A4, LSM11, RSAD1, DZIP3, PLAU, DNAJC15, LMO4, TIMP2,
ATXN7L3B, ZBTB40, WSB1, CCDC170, MTBP, ESCO2, ZUP1, ERVMER34-1, TTC31, TNS4, SOX13, ANKRD36, SPRYD3, FOXO1, UBE2W, ARL4A, TTLL4, F2R, PRR3, HOMEZ, ZNF397, ZNF335, ADGRG6, LRIF1, RAD51,
CCDC77, DYNC2LI1, EXO1, ELF3, SMAD1, ETNK1, F3, IVNS1ABP, QKI, NOTCH3, ARMCX5, BRWD1, CDKN3, KLHDC2, GRB7, BRCA1, FBXL3, DNAJB5, FRMD6, ZRANB1, GLT8D1, CRIM1, RPGRIP1L, CIZ1

Gene set: kb NB 142-70
Link: https://pubchem.ncbi.nlm.nih.gov/compound/45258277
